# Cytarabine (hydrochloride)_AN3 CA

Organism: Homo sapiens
Source: Harmonizome dataset Tahoe Therapeutics Tahoe 100M Perturbation Atlas
Set type: drug perturbation
Association: gene-drug perturbation associations by differential expression of gene following drug perturbation
Measurement: gene expression by RNA-seq

Cytarabine (hydrochloride) perturbation in AN3 CA cell line (Tahoe Therapeutics)

Increased expression (100):
- HSP90AB1 (heat shock protein 90 alpha family class B member 1)
- PABPC1 (poly(A) binding protein cytoplasmic 1)
- HNRNPA1 (heterogeneous nuclear ribonucleoprotein A1)
- NPM1 (nucleophosmin 1)
- ZNF292 (zinc finger protein 292)
- OGA (O-GlcNAcase)
- HSP90B1 (heat shock protein 90 beta family member 1)
- USP9X (ubiquitin specific peptidase 9 X-linked)
- CALR (calreticulin)
- SUCO (SUN domain containing ossification factor)
- TMSB4X (thymosin beta 4 X-linked)
- EEF1A1 (eukaryotic translation elongation factor 1 alpha 1)
- CANX (calnexin)
- PCBP2 (poly(rC) binding protein 2)
- ITGAV (integrin subunit alpha V)
- PRKDC (protein kinase, DNA-activated, catalytic subunit)
- SMARCA1 (SNF2 related chromatin remodeling ATPase 1)
- SET (SET nuclear proto-oncogene)
- GSE1 (Gse1 coiled-coil protein)
- COL1A2 (collagen type I alpha 2 chain)
- PELI1 (pellino E3 ubiquitin protein ligase 1)
- GOLGA4 (golgin A4)
- UBA6 (ubiquitin like modifier activating enzyme 6)
- B2M (beta-2-microglobulin)
- HELLS (helicase, lymphoid specific)
- EEF2 (eukaryotic translation elongation factor 2)
- CSDE1 (cold shock domain containing E1)
- QKI (QKI, KH domain containing RNA binding)
- MED13L (mediator complex subunit 13L)
- TRIP12 (thyroid hormone receptor interactor 12)
- ENO1 (enolase 1)
- MED14 (mediator complex subunit 14)
- UTRN (utrophin)
- AKAP9 (A-kinase anchoring protein 9)
- FCHSD2 (FCH and double SH3 domains 2)
- UBR5 (ubiquitin protein ligase E3 component n-recognin 5)
- DNAJC1 (DnaJ heat shock protein family (Hsp40) member C1)
- VCL (vinculin)
- KPNB1 (karyopherin subunit beta 1)
- MATR3 (matrin 3)
- CCNL1 (cyclin L1)
- APBB2 (amyloid beta precursor protein binding family B member 2)
- PRRC2C (proline rich coiled-coil 2C)
- RNF145 (ring finger protein 145)
- PDIA6 (protein disulfide isomerase family A member 6)
- SREK1 (splicing regulatory glutamic acid and lysine rich protein 1)
- DNAJC5 (DnaJ heat shock protein family (Hsp40) member C5)
- FKBP5 (FKBP prolyl isomerase 5)
- EIF3A (eukaryotic translation initiation factor 3 subunit A)
- TM9SF3 (transmembrane 9 superfamily member 3)
- ZFAND3 (zinc finger AN1-type containing 3)
- RAD51B (RAD51 paralog B)
- AKR1C2 (aldo-keto reductase family 1 member C2)
- PNISR (PNN interacting serine and arginine rich protein)
- RLF (RLF zinc finger)
- ARID1B (AT-rich interaction domain 1B)
- PJA2 (praja ring finger ubiquitin ligase 2)
- KMT2A (lysine methyltransferase 2A)
- LSM14A (LSM14A mRNA processing body assembly factor)
- FER (FER tyrosine kinase)
- SMC1A (structural maintenance of chromosomes 1A)
- FNDC3B (fibronectin type III domain containing 3B)
- TPM3 (tropomyosin 3)
- MEST (mesoderm specific transcript)
- G3BP2 (G3BP stress granule assembly factor 2)
- MDM2 (MDM2 proto-oncogene)
- MIER1 (MIER1 transcriptional regulator)
- PDIA3 (protein disulfide isomerase family A member 3)
- SF3B1 (splicing factor 3b subunit 1)
- ANKRD17 (ankyrin repeat domain 17)
- PHC3 (polyhomeotic homolog 3)
- DHRS3 (dehydrogenase/reductase 3)
- USP3 (ubiquitin specific peptidase 3)
- SRSF11 (serine and arginine rich splicing factor 11)
- TNFRSF10B (TNF receptor superfamily member 10b)
- FXR1 (FMR1 autosomal homolog 1)
- MNAT1 (MNAT1 component of CDK activating kinase)
- MYL6 (myosin light chain 6)
- BTAF1 (B-TFIID TATA-box binding protein associated factor 1)
- KAZN (kazrin, periplakin interacting protein)
- SEPTIN7 (septin 7)
- MACF1 (microtubule actin crosslinking factor 1)
- ETNK1 (ethanolamine kinase 1)
- SOX6 (SRY-box transcription factor 6)
- CAMTA1 (calmodulin binding transcription activator 1)
- KLHDC10 (kelch domain containing 10)
- SPAG9 (sperm associated antigen 9)
- RPS4X (ribosomal protein S4 X-linked)
- HIF1A (hypoxia inducible factor 1 subunit alpha)
- ACSL3 (acyl-CoA synthetase long chain family member 3)
- YBX1 (Y-box binding protein 1)
- LUC7L2 (LUC7 like 2, pre-mRNA splicing factor)
- BCAS3 (BCAS3 microtubule associated cell migration factor)
- FANCI (FA complementation group I)
- ID2 (inhibitor of DNA binding 2)
- SFTPA2 (surfactant protein A2)
- APP (amyloid beta precursor protein)
- TOP2B (DNA topoisomerase II beta)
- SYAP1 (synapse associated protein 1)
- TBK1 (TANK binding kinase 1)

Decreased expression (100):
CADM2, PRKG1, VIM, HMGA2, IMMP2L, PEG10, TEAD1, B3GALT1, GBE1, TRIO, SLC38A2, CTBP2, SCD, GAPDH, TMSB10, RPS24, LINGO2, MYOF, SLC6A8, ZFHX3, ZMIZ1, FLNB, RPS23, CENPE, AGAP1,
CENPF, THSD4, INTS6, ARIH1, MSRB3, HMGA1, TPK1, TTC28, WSB1, TRIM9, ASPM, FBXO11, RPL31, RPL37A, STXBP5, IGF2R, PRLR, ANO6, GTF2IRD1, NBEA, DENND1A, COMMD10, FOXP1, KDM5B, RPL28,
PDE4D, CREBBP, MEIS2, MAML3, SOX4, CUX1, BAZ2B, TCF12, EZH2, KDM4B, IER3, PDE10A, TIMP2, HNRNPU, FBXL2, SUPT3H, EGFR, MTUS1, RPS29, ATP8A1, TSC22D1, TULP4, ATN1, EGR1, FBXL7,
SENP6, TFRC, RAB7A, NPR2, FLNA, RPL34, LDLRAD3, RPS27A, BTBD7, MTDH, ASAP1, AKAP12, NRF1, CREM, DEPDC1B, MMP16, HSPH1, PDK4, RAI1, LARP4B, FAM193A, PSD3, LRRC23, GAS2L3, RCOR1
